Organism: Homo sapiens
Source: Enrichr library LINCS L1000 Chem Pert
Set type: genes differentially expressed after treatment with a drug or compound
Resource: https://clue.io/

Up-regulated or higher (23):
ABHD2, CRYGA, SLC37A4, BLOC1S1, APBB2, ARPC2, ESS2, CENPN, ATXN7L1, BTC, CFLAR, CASKIN2, CRYGB, CDC42EP1, NALF2, SPINK2, CALU, IGFBP1, EHD3, CALM1, CCNH, HESX1, AKAP13

Down-regulated or lower (19):
ABL1 CLTA CFAP45 EP400 DSG2 CIZ1 ZNF821 ARHGAP28 MPP3 CASQ2 DLGAP4 NOTCH1 BATF MPZL1 CTRB2 DLGAP1 CBFA2T2 CA12 NAXD

Set: CPC008 VCAP 6H-BRD-K28180706-10.0
